Gene set: CPC014 HCC515 6H-st4062971-10.0
Species: Homo sapiens
Database: Enrichr library LINCS L1000 Chem Pert
Set type: genes differentially expressed after treatment with a drug or compound
Resource: https://clue.io/

Up-regulated or higher (24):
- CEP57 (centrosomal protein 57)
- HNF4G (hepatocyte nuclear factor 4 gamma)
- NCK2 (NCK adaptor protein 2)
- ADCY2 (adenylate cyclase 2)
- LST1 (leukocyte specific transcript 1)
- CCL25 (C-C motif chemokine ligand 25)
- CEP76 (centrosomal protein 76)
- PRPF4 (pre-mRNA splicing tri-snRNP complex factor PRPF4)
- MAP2K4 (mitogen-activated protein kinase kinase 4)
- DNAI2 (dynein axonemal intermediate chain 2)
- RFX5 (regulatory factor X5)
- PTK2B (protein tyrosine kinase 2 beta)
- AMDHD2 (amidohydrolase domain containing 2)
- CEP170 (centrosomal protein 170)
- FLAD1 (flavin adenine dinucleotide synthetase 1)
- HIPK3 (homeodomain interacting protein kinase 3)
- CDH3 (cadherin 3)
- ARHGAP28 (Rho GTPase activating protein 28)
- ZBTB35 (zinc finger and BTB domain containing 35)
- HSD17B11 (hydroxysteroid 17-beta dehydrogenase 11)
- FBXL12 (F-box and leucine rich repeat protein 12)
- CDC42EP1 (CDC42 effector protein 1)
- G3BP2 (G3BP stress granule assembly factor 2)
- ASRGL1 (asparaginase and isoaspartyl peptidase 1)

Down-regulated or lower (38):
- ABCC8 (ATP binding cassette subfamily C member 8)
- ADK (adenosine kinase)
- AFF1 (ALF transcription elongation factor 1)
- AGK (acylglycerol kinase)
- ALG12 (ALG12 alpha-1,6-mannosyltransferase)
- ARHGAP26 (Rho GTPase activating protein 26)
- ARPP19 (cAMP regulated phosphoprotein 19)
- ATP2C1 (ATPase secretory pathway Ca2+ transporting 1)
- CACNB1 (calcium voltage-gated channel auxiliary subunit beta 1)
- CCL22 (C-C motif chemokine ligand 22)
- CD47 (CD47 molecule)
- CLPP (caseinolytic mitochondrial matrix peptidase proteolytic subunit)
- CLTA (clathrin light chain A)
- COL4A3 (collagen type IV alpha 3 chain)
- COMT (catechol-O-methyltransferase)
- COPB2 (coat protein complex I subunit beta 2)
- CXCR1 (C-X-C motif chemokine receptor 1)
- DDO (D-aspartate oxidase)
- DOCK6 (dedicator of cytokinesis 6)
- ELP1 (elongator acetyltransferase complex subunit 1)
- ELSPBP1 (epididymal sperm binding protein 1)
- ERG28 (ergosterol biosynthesis 28 homolog)
- FTSJ1 (FtsJ RNA 2'-O-methyltransferase 1)
- GCLC (glutamate-cysteine ligase catalytic subunit)
- GFPT1 (glutamine--fructose-6-phosphate transaminase 1)
- GNA15 (G protein subunit alpha 15)
- GNL3L (G protein nucleolar 3 like)
- GOLPH3 (golgi phosphoprotein 3)
- HBS1L (HBS1 like translational GTPase)
- HMGN5 (high mobility group nucleosome binding domain 5)
- HSD17B12 (hydroxysteroid 17-beta dehydrogenase 12)
- HUNK (hormonally up-regulated Neu-associated kinase)
- LINC01565 (long independently transcribed non-coding RNA 1565)
- LYRM1 (LYR motif containing 1)
- MELK (maternal embryonic leucine zipper kinase)
- OXCT1 (3-oxoacid CoA-transferase 1)
- PDE4DIP (phosphodiesterase 4D interacting protein)
- TFDP1 (transcription factor Dp-1)
